Artemether_HepG2/C3A
Homo sapiens, Harmonizome dataset Tahoe Therapeutics Tahoe 100M Perturbation Atlas

Artemether perturbation in HepG2/C3A cell line (Tahoe Therapeutics)

Set type: drug perturbation
Association: gene-drug perturbation associations by differential expression of gene following drug perturbation
Measurement: gene expression by RNA-seq

Increased expression (100):
SERPINA1, SERPINE1, APOB, FN1, SERPINA3, C3, ERRFI1, ENO1, TRIM26, TF, PABPC1, FNDC3B, GPAM, DSPP, FBF1, MT2A, ACSL4, APOA2, GPC3, PLOD2, HSP90AB1, MAP4K4, AFDN, RALGAPA2, PCBP2,
ELL2, GAPDH, LRRTM4, CPE, JMJD1C, SPTBN1, VPS54, TM4SF1, DOCK4, ABCA5, LDHA, LCOR, EEF2, KIF5B, PTBP3, VCL, ID2, SORL1, MED13L, ARHGAP9, MBNL3, MALT1, TIMP1, SLC2A3, PTPN12,
CFB, HNRNPA1, B2M, RBM25, MAN1A1, PRAG1, AHSG, EML4, SLC38A2, UACA, FOXO1, DDIT4, ITIH2, PUM2, KDM7A, PSME4, MYH9, RTN4, ATP1A4, ITPR2, PTTG1IP, RBM39, SOD2, TOP1, RPL11,
PERP, AMBP, ABCA1, PGK1, ERO1A, TNFAIP3, KDM3A, CEMIP2, STAU1, GDF15, NDRG1, RNF19A, PLEKHA1, CRLS1, MATR3, LOC112694756, VMP1, ROCK2, HLF, PEG10, CAMK2N1, VEGFA, KIF1B, EEF1A1, APLP2

Decreased expression (100):
IGF2, AKAP12, NPAS2, EHBP1, GPC6, GMDS, INTS6, HSPA5, GK, GBE1, ATXN1, PDLIM5, ASPH, AGAP1, DST, ROBO1, EXT1, RERE, RIGI, ATP10A, DTNA, SAMD4A, ENKUR, MTHFD1L, MAP1B,
RNF213, TRIO, PTCHD4, PLXDC2, MAML2, ANKRD11, GOLGB1, DCBLD2, SMAD3, FILIP1L, LARGE1, ZHX2, STAT1, KDM4B, LPP, HDAC4, SOX5, PARD3, EIF4G3, FMNL2, ALDH1A2, MAGI2, GCLC, ABTB2, ERN1,
ATF7IP2, SLC7A11, HPCAL1, HSPH1, ARIH1, ZSWIM6, SPSB1, UGDH, KYNU, HNRNPA2B1, GNAS, PITPNC1, SLC9A1, SEPTIN9, IARS1, CRIM1, FAM13A, RAD51B, EPB41L5, RPS20, DNAH5, SUPT3H, TRMT11, ZBTB20, NHSL1,
IGF2BP3, STARD13, SHANK2, GFPT1, DUSP16, CP, GNB1, WNT2B, RCC1, PALLD, CHST15, RABGEF1, ELF2, TNFAIP8, TIMP2, ZBTB10, AKR1C1, KANSL1L, RSRP1, HSPA8, SYN3, RPS24, HIVEP1, MKLN1, PMM2
